Organism: Homo sapiens
Source: Harmonizome dataset Carcinogenome Chemical Perturbation Carcinogenicity Signatures
Set type: small molecule perturbation
Association: gene-small molecule perturbation associations by differential expression of gene following small molecule perturbation
Measurement: gene expression by L1000 assay

Increased expression (21):
CNPY3 EDEM1 WASF3 RPP38 MICALL1 USP14 NT5DC3 EDN1 SKIC8 TBC1D4 TXNDC5 MRPL37 SCAND1 PWP1 PLSCR3 ADGRA3 XRCC6 HSD17B7 CTSC OLFML2B HELZ

Decreased expression (22):
- TRIB3 (tribbles pseudokinase 3)
- DNAJA3 (DnaJ heat shock protein family (Hsp40) member A3)
- MEST (mesoderm specific transcript)
- MSN (moesin)
- CDKN2A (cyclin dependent kinase inhibitor 2A)
- PLEKHJ1 (pleckstrin homology domain containing J1)
- XPO7 (exportin 7)
- SLC35A1 (solute carrier family 35 member A1)
- TBC1D9B (TBC1 domain family member 9B)
- MTERF3 (mitochondrial transcription termination factor 3)
- NR1H3 (nuclear receptor subfamily 1 group H member 3)
- FGF9 (fibroblast growth factor 9)
- EMC2 (ER membrane protein complex subunit 2)
- LDHC (lactate dehydrogenase C)
- KCNK2 (potassium two pore domain channel subfamily K member 2)
- PDZK1 (PDZ domain containing 1)
- GABPB1 (GA binding protein transcription factor subunit beta 1)
- HTR1F (5-hydroxytryptamine receptor 1F)
- RASGRP1 (RAS guanyl releasing protein 1)
- SLC7A2 (solute carrier family 7 member 2)
- PLAAT4 (phospholipase A and acyltransferase 4)
- NHERF4 (NHERF family PDZ scaffold protein 4)

Gene set: CRCGN017_MCF10A.WT.HP_24H:L11
isoprene 33.27 um perturbation at 24 h in MCF10A.WT.HP (Carcinogenome)
